# thiocolchicoside-1726

Organism: Homo sapiens
Source: Harmonizome dataset CMAP Signatures of Differentially Expressed Genes for Small Molecules
Set type: small molecule perturbation
Association: gene-small molecule associations by differential expression of gene following small molecule perturbation
Measurement: gene expression by microarray

Increased expression (99):
- ACAN (aggrecan)
- ADAM20 (ADAM metallopeptidase domain 20)
- AGRP (agouti related neuropeptide)
- ATXN2 (ataxin 2)
- BAD (BCL2 associated agonist of cell death)
- BAZ2A (bromodomain adjacent to zinc finger domain 2A)
- BIN1 (bridging integrator 1)
- BLTP1 (bridge-like lipid transfer protein family member 1)
- BMAL1 (basic helix-loop-helix ARNT like 1)
- BRD1 (bromodomain containing 1)
- CARHSP1 (calcium regulated heat stable protein 1)
- CCZ1 (CCZ1 vacuolar protein trafficking and biogenesis associated)
- CD177 (CD177 molecule)
- CD2BP2 (CD2 cytoplasmic tail binding protein 2)
- CEP70 (centrosomal protein 70)
- CHST2 (carbohydrate sulfotransferase 2)
- CYB561 (cytochrome b561)
- DDAH2 (DDAH family member 2, ADMA-independent)
- DMAC2 (distal membrane arm assembly component 2)
- DNAL4 (dynein axonemal light chain 4)
- DPH2 (diphthamide biosynthesis 2)
- DYRK2 (dual specificity tyrosine phosphorylation regulated kinase 2)
- EHD1 (EH domain containing 1)
- EIF2AK2 (eukaryotic translation initiation factor 2 alpha kinase 2)
- EPHB2 (EPH receptor B2)
- EPS8L1 (EPS8 signaling adaptor L1)
- FAM107A (family with sequence similarity 107 member A)
- FANCA (FA complementation group A)
- FASTK (Fas activated serine/threonine kinase)
- FBLN1 (fibulin 1)
- FBXO31 (F-box protein 31)
- FCHSD2 (FCH and double SH3 domains 2)
- FLOT1 (flotillin 1)
- FRMD8 (FERM domain containing 8)
- GGA2 (golgi associated, gamma adaptin ear containing, ARF binding protein 2)
- GIT1 (GIT ArfGAP 1)
- GOLGA2 (golgin A2)
- HCFC1 (host cell factor C1)
- HDAC5 (histone deacetylase 5)
- HFE (homeostatic iron regulator)
- HTT (huntingtin)
- IDS (iduronate 2-sulfatase)
- ING4 (inhibitor of growth family member 4)
- ITGA2B (integrin subunit alpha 2b)
- KAT6B (lysine acetyltransferase 6B)
- KCNQ1 (potassium voltage-gated channel subfamily Q member 1)
- KLF6 (KLF transcription factor 6)
- LILRB3 (leukocyte immunoglobulin like receptor B3)
- MED21 (mediator complex subunit 21)
- METTL13 (methyltransferase 13, eEF1A N-terminus and K55)
- MSH3 (mutS homolog 3)
- MTERF4 (mitochondrial transcription termination factor 4)
- MTHFR (methylenetetrahydrofolate reductase)
- MXRA8 (matrix remodeling associated 8)
- NEDD8 (NEDD8 ubiquitin like modifier)
- NFX1 (nuclear transcription factor, X-box binding 1)
- OGFR (opioid growth factor receptor)
- OPA1 (OPA1 mitochondrial dynamin like GTPase)
- ORC4 (origin recognition complex subunit 4)
- OSGIN2 (oxidative stress induced growth inhibitor family member 2)
- PAFAH1B3 (platelet activating factor acetylhydrolase 1b catalytic subunit 3)
- PAK1IP1 (PAK1 interacting protein 1)
- PARD3 (par-3 family cell polarity regulator)
- PCSK6 (proprotein convertase subtilisin/kexin type 6)
- PIGV (phosphatidylinositol glycan anchor biosynthesis class V)
- PIM2 (Pim-2 proto-oncogene, serine/threonine kinase)
- PLEC (plectin)
- PLEKHG3 (pleckstrin homology and RhoGEF domain containing G3)
- PPP1R16B (protein phosphatase 1 regulatory subunit 16B)
- PVT1 (Pvt1 oncogene)
- QPCT (glutaminyl-peptide cyclotransferase)
- RECQL4 (RecQ like helicase 4)
- RGS3 (regulator of G protein signaling 3)
- RHOT2 (ras homolog family member T2)
- RITA1 (RBPJ interacting and tubulin associated 1)
- RPS4Y1 (ribosomal protein S4 Y-linked 1)
- SAP30 (Sin3A associated protein 30)
- SCML1 (Scm polycomb group protein like 1)
- SEC31B (SEC31 homolog B, COPII component)
- SH2D2A (SH2 domain containing 2A)
- SHC1 (SHC adaptor protein 1)
- SIDT2 (SID1 transmembrane family member 2)
- SLCO4A1 (solute carrier organic anion transporter family member 4A1)
- SMPD2 (sphingomyelin phosphodiesterase 2)
- SND1-IT1 (SND1 intronic transcript 1)
- SP140L (SP140 like nuclear body protein)
- SPR (sepiapterin reductase)
- TBC1D30 (TBC1 domain family member 30)
- TBXA2R (thromboxane A2 receptor)
- TCL1A (TCL1 family AKT coactivator A)
- TLE1 (TLE family member 1, transcriptional corepressor)
- TNFRSF21 (TNF receptor superfamily member 21)
- TRAPPC12 (trafficking protein particle complex subunit 12)
- TSFM (Ts translation elongation factor, mitochondrial)
- UBL3 (ubiquitin like 3)
- USP20 (ubiquitin specific peptidase 20)
- ZFYVE9 (zinc finger FYVE-type containing 9)
- ZMYND8 (zinc finger MYND-type containing 8)
- ZNF518A (zinc finger protein 518A)

Decreased expression (99):
- ATP8B1 (ATPase phospholipid transporting 8B1)
- SLC9A8 (solute carrier family 9 member A8)
- UPF2 (UPF2 regulator of nonsense mediated mRNA decay)
- CHMP1A (charged multivesicular body protein 1A)
- FOXK2 (forkhead box K2)
- KDM5C (lysine demethylase 5C)
- GTF2H3 (general transcription factor IIH subunit 3)
- MT1HL1 (metallothionein 1H like 1)
- ACSL4 (acyl-CoA synthetase long chain family member 4)
- ACSL5 (acyl-CoA synthetase long chain family member 5)
- GLOD4 (glyoxalase domain containing 4)
- GSTA4 (glutathione S-transferase alpha 4)
- ATAD2B (ATPase family AAA domain containing 2B)
- PPP1R14D (protein phosphatase 1 regulatory inhibitor subunit 14D)
- AIM2 (absent in melanoma 2)
- STK39 (serine/threonine kinase 39)
- MLYCD (malonyl-CoA decarboxylase)
- KIFAP3 (kinesin associated protein 3)
- SNX15 (sorting nexin 15)
- SHPK (sedoheptulokinase)
- HIRIP3 (HIRA interacting protein 3)
- TMEM14A (transmembrane protein 14A)
- NEDD4 (NEDD4 E3 ubiquitin protein ligase)
- SETD1B (SET domain containing 1B, histone lysine methyltransferase)
- TRANK1 (tetratricopeptide repeat and ankyrin repeat containing 1)
- NFS1 (NFS1 cysteine desulfurase)
- TSR2 (TSR2 ribosome maturation factor)
- GTF2F2 (general transcription factor IIF subunit 2)
- MCM9 (minichromosome maintenance 9 homologous recombination repair factor)
- BCL7C (BAF chromatin remodeling complex subunit BCL7C)
- BRD9 (bromodomain containing 9)
- TYW1 (tRNA-yW synthesizing protein 1 homolog)
- NACA4P (NACA family member 4, pseudogene)
- TUBA4B (tubulin alpha 4b)
- RSL24D1 (ribosomal L24 domain containing 1)
- TUBA3C (tubulin alpha 3c)
- PGAP4 (post-GPI attachment to proteins GalNAc transferase 4)
- CLCN6 (Cl-/H+ antiporter 6)
- KCTD3 (potassium channel tetramerization domain containing 3)
- RFPL3 (ret finger protein like 3)
- KIFC1 (kinesin family member C1)
- SLC67A1-AS (SLC67A1 antisense RNA)
- ZNF721 (zinc finger protein 721)
- DDX54 (DEAD-box helicase 54)
- PSKH1 (protein serine kinase H1)
- GATC (glutamyl-tRNA amidotransferase subunit C)
- CCZ1B (CCZ1B vacuolar protein trafficking and biogenesis associated)
- SUV39H1 (SUV39H1 histone lysine methyltransferase)
- LAX1 (lymphocyte transmembrane adaptor 1)
- ERCC6 (ERCC excision repair 6, chromatin remodeling factor)
- PTBP2 (polypyrimidine tract binding protein 2)
- PAQR3 (progestin and adipoQ receptor family member 3)
- RTF2 (replication termination factor 2)
- URGCP (upregulator of cell proliferation)
- ABCC4 (ATP binding cassette subfamily C member 4 (PEL blood group))
- MSL2 (MSL complex subunit 2)
- KIF3B (kinesin family member 3B)
- XPC (XPC complex subunit, DNA damage recognition and repair factor)
- ITPKC (inositol-trisphosphate 3-kinase C)
- SKA1 (spindle and kinetochore associated complex subunit 1)
- ZNF426 (zinc finger protein 426)
- LRRK1 (leucine rich repeat kinase 1)
- LOC390998
- NKG7 (natural killer cell granule protein 7)
- PLIN3 (perilipin 3)
- ZNF350 (zinc finger protein 350)
- HERC5 (HECT and RLD domain containing E3 ubiquitin protein ligase 5)
- PEX26 (peroxisomal biogenesis factor 26)
- MRPL2 (mitochondrial ribosomal protein L2)
- DNAJB6 (DnaJ heat shock protein family (Hsp40) member B6)
- DBR1 (debranching RNA lariats 1)
- GNAZ (G protein subunit alpha z)
- EPX (eosinophil peroxidase)
- ZNF223 (zinc finger protein 223)
- TEFM (transcription elongation factor, mitochondrial)
- FADS2 (fatty acid desaturase 2)
- SLC19A2 (solute carrier family 19 member 2)
- MED23 (mediator complex subunit 23)
- DRD5 (dopamine receptor D5)
- PRCC (proline rich mitotic checkpoint control factor)
- MINDY3 (MINDY lysine 48 deubiquitinase 3)
- BMS1 (BMS1 ribosome biogenesis factor)
- SPRY1 (sprouty RTK signaling antagonist 1)
- ELSPBP1 (epididymal sperm binding protein 1)
- CASD1 (CAS1 domain sialic acid O acetyltransferase 1)
- TRIM9 (tripartite motif containing 9)
- EDAR (ectodysplasin A receptor)
- ACADVL (acyl-CoA dehydrogenase very long chain)
- DNASE1L1 (deoxyribonuclease 1 like 1)
- MAN2C1 (mannosidase alpha class 2C member 1)
- HMOX2 (heme oxygenase 2)
- TENT5A (terminal nucleotidyltransferase 5A)
- ZNF273 (zinc finger protein 273)
- MEAF6 (MYST/Esa1 associated factor 6)
- PARM1 (prostate androgen-regulated mucin-like protein 1)
- SARS2 (seryl-tRNA synthetase 2, mitochondrial)
- LXN (latexin)
- FKBP2 (FKBP prolyl isomerase 2)
- RAB3IL1 (RAB3A interacting protein like 1)
